# phenytoin DB00252 rat GSE2880 sample 3291

Organism: Rattus norvegicus
Source: Enrichr library Drug Perturbations from GEO
Set type: genes differentially expressed after treatment with a drug or compound
Resource: http://www.ncbi.nlm.nih.gov/geo/

Up-regulated or higher (207):
Acta1, Acyp2, Atp1a3, Atp5f1b, Atp5f1c, Atp5f1e, Atp5mc1, Atp5mc3, Atp5mf, Atp5mg, Atp5mk, Atp5pb, Atp5pd, Atp5po, Atp6v0b, Bcas1, Brsk1, Grcc10, C1qbp, Calb2, Calm1, Cd59b, Cend1, Chchd10, Chchd2,
Clec2l, Cops6, Cox4i1, Cox6c, Cox7a2, Cox7b, Cox7c, Dnm1, Dynlt3, Eef1a2, Eef1b2, Eef1g, Eif3m, Eif4a2, Emc4, Eml2, Eno2, Gabarapl2, Gabra1, Gabrg2, Got1, Gpi, Grifin, H2az1, Hbb-b1,
Hspa4, Hspe1, Idh3g, Igfbp2, Iscu, Klhdc2, Lancl1, Limk1, Hbbl1, LOC100360056, LOC100362049, LOC257642, Ndufs6, Rpl37a-ps12, LOC679885, Ly6h, Mdh1, Metrn, Mobp, Mrfap1, Mrpl41, mt-Nd1, mt-Nd2, mt-Nd3, Mt3,
Nap1l5, Napb, Ndn, Ndrg4, Ndufa1, Ndufa2, Ndufa6, Ndufb1, Ndufb11, Ndufb2, Ndufb5, Ndufb9, Ndufs2, Ndufs3, Ndufs5, Ndufs7, Nefh, Nefm, Nnat, Nrsn1, Pafah1b1, Pam16, Pcbp2, Pcp4, Pfdn6,
Pgk1, Pkm, Ppia, Prdx2, Prkar1b, Psmb1, Psmb6, Psmc2, Ptgds, Rack1, Reep5, Resp18, Rhoa, Rpl10a, Rpl12, Rpl13a, Rpl17, Rpl18a, Rpl19, Rpl21, Rpl22l1, Rpl23, Rpl23a, Rpl24, Rpl26,
Rpl27, Rpl27a, Rpl31, Rpl32, Rpl34, Rpl35, Rpl36a, Rpl36al1, Rpl37, Rpl38, Rpl4, Rpl41, Rpl5, Rpl6, Rpl7, Rpl7a, Rpl9, Rplp0, Rplp1, Rpn2, Rps10, Rps11, Rps12, Rps14, Rps15,
Rps15a, Rps16, Rps17, Rps18, Rps19, Rps20, Rps21, Rps25, Rps26, Rps27, Rps27a, Rps3, Rps3a, Rps4x, Rps5, Rps6, Rps7, Rps8, Rps9, Rpsa, RT1-CE12, Rtn4, Scg5, Scn4b, Selenof,
Selenow, Serinc1, Serpine2, Slc22a17, Snrpd3, Sparcl1, Spp1, Sst, Stk32c, Stmn3, Sumo1, Swi5, Timm8b, Tm2d3, Tma7, Tmem41b, Tspan3, Tstd3, Ttr, Uba3, Uba52, Uchl1, Uqcr10, Uqcrc1, Uqcrq,
Vamp1, Vdac1, Vdac2, Vdac3, Wtap, Ywhag, Zfp385a

Down-regulated or lower (393):
Slc6a1, Vps35, Cpd, Cst3, Rhob, Clcn3, Echdc1, Slc20a1, Cdh22, Entpd5, Rpl10, Morf4l2, Capns1, Cpe, Scd, Aldoa, Snrpc, Golga7, Pcp4l1, Selenot, Ndrg1, Ckmt1, Ids, Mgst1, Ube3al1,
Zfp180, Ogdh, Agpat4, Ubqln1, B2m, Slc17a6, Rnf5, Kat2b, Actb, Atp6v1d, Vcp, Trim2, Rpl28, Pmp22, Dazap2, Nefl, Rbbp4, Hoxa5, Ppt1, Atp1a2, Cap1, Ednrb, Ntsr2, Ermn, Enpp4,
Ghitm, Tcf25, Cdc50a, Tppp, Srrm2, Ppp2cb, Set, Serinc5, Gap43, Nedd4, Slc24a2, Zswim6, Septin8, Phactr1, Klk6, Prkar1a, RT1-Bb, Prdx1, Atg3, LOC100912222, Gpr37, Apoe, Ndufa10, Elovl1, Ivns1abp,
Atf4, Fau, Rbm5, Slc3a2, Snhg11, Tubb4a, Fth1, Fcer1g, Fnta, Mbd2, Cd63, Ttc3, Fmnl2, Eif3j, Dnal1, Aldoc, Hsp90ab1, Stmn4, Psat1, Npc2, Dnaja1, Tmem176b, Msmo1, Slc7a11, Gstm7,
Stmn2, Ampd3, Dars1, Lxn, Ptprd, Plekhb2, Tpp1, Hmgcs1, Rapgef2, Hspa8, Atp2b1, Cd164, Id2, Aars1, Atp1b1, Papss1, Fabp7, Fn1, Gja1, Tspan14, Csrp1, Ftl1, Apod, Stx1b, Slc4a4,
Psap, Atp6v1g1, Slc7a14, Rps2-ps42, Pllp, Tmbim4, Slc25a46, Ppp3ca, Ddt, Fdps, Ina, Snrpn, Ociad1, Ptges3, Mag, Pea15, Glo1, Gsn, Bcat1, Dad1, Rnasek, RT1-Da, Evi2a, Aqp4, Rab1a,
Ddx17, Gnas, Pip4k2a, Mog, S100b, Hnrnpd, Laptm4b, Fabp5, Stx7, Gamt, Snap25, Lamp2, Agt, Gprc5b, Cnn3, Chmp5, Dctn1, Idi1, Usp33, Sccpdh, Dynlrb1, Borcs7, Atp5mc2, Rab14, Sema6d,
Hmgb1, Tmbim6, Itm2b, Cyp51, Rsrp1, Ctnna1, Clk1, Eno1, Lingo1, Hipk2, Mapt, Paqr6, Lrrc58, Tagln3, Rpl8, Hnrnpa0, Gab1, Taldo1, Fgf13, Sirt2, Mllt11, Sod1, Snx3, Mycbp2, C3,
Dpysl2, Slc12a2, Rnf146, Marcksl1, Ywhab, Omg, Adgrg1, Fkbp1a, Zfp106, Sgcb, Prkcsh, Calm3, Atp5pf, Dpy19l1, Ca14, Hapln2, Eef1d, Prnp, Fez1, Ppp2r1a, Fasn, Cldn11, S100a10, Pfn1, Mal,
Mif, Gdf1, Cmtm5, Gfap, Abi2, Hnrnph1, Lsamp, Reep3, Arf1, Wscd1, Prtfdc1, Fam120a, Reln, Clasp2, Dync1li2, Hnrnpk, Dstn, Pja2, Insig1, Bhlhe41, Ctss, Oaz1, Cd9, Bmpr2, Atp1b2,
Zdhhc20, Dusp3, Pcdh9, Mfsd6, Aatk, Napa, Ywhaq, Hmgn3, Cd74, Ahcyl1, Wdr83os, Hoxb5, Trh, Btg1, Map1b, Eif5, Eml1, Nbea, Ckb, Aspa, Cryab, Cfap20dc, Emc7, Morf4l1, HBA1,
Slc6a9, Wdr13, Fus, Rab18, Efcab14, mt-Co1, Grm3, Eif4h, Cnp, Tmcc3, Ubb, Fads1, Epb41l3, Qdpr, Ywhaz, Copa, Atp6v1a, Plekhh1, Olig1, Dynll1, Ptp4a1, LOC100361467, Ptma, Ppp1r14a, Rbbp4l1,
Rhog, Cnbp, Ublcp1, Flcn, Gdi1, Eid1, Gpd1, LOC100912093, Slc3a1, Tspyl4, Ap2m1, Atp1a1, Tppp3, Dbndd2, Add3, C1ql1, Ugt8, Actg1, Gdi2, Rnaset2, Rab6a, Hexb, Mlc1, Nckap1, Mccc2,
Sypl1, Rps2, Atp6v1f, Gpr37l1, Rnf13, Sytl2, Washc2c, Acy1, Sgk1, Tent4b, Pon2, Ywhah, Sncg, Meg3, Plekhb1, Ppib, Myrf, Hadhb, Nptx1, Thtpa, Ubc, Arxes1, Gstp1, Rtn3, Glul,
Gng3, Gna12, Sdc4, Tspan2, Litaf, Hbb-bt, Cox8a, LOC100912446, Dock9, Hmgb1-ps33, Bltp2, Scn3a, Gapdh, Selenop, Stxbp3, Cfl1, Tecr, Saraf, Plcl1, Ddx1, Scg3, Hibadh, Sc5d, Dlst, Septin4,
Cd24, Tmem185b, Spcs1, Zc3h15, Eif3c, Tuba1c, Txnip, Ppp1cc, Rps29, Syt4, Glud1, Hnrnpc, App, Rac1, Tf, Tubb2b, Calb1, Cat

Study: GSE2880
